Perturb_15425_OE_TRIB1_SRP176423
Homo sapiens, Harmonizome dataset PerturbAtlas Signatures of Differentially Expressed Genes for Gene Perturbations

OE perturbation targeting TRIB1 in Prostate cancer cell lines DU145 cell line (Study accession: SRP176423) (PerturbAtlas)

Set type: gene perturbation
Association: gene-gene perturbation associations by differential expression of gene A following perturbation of gene B
Measurement: gene expression by RNA-seq

Increased expression (100):
SPTAN1 CPT1A CNN3 LBH FBLN1 FSCN1 BCAT1 MPG BMP4 HBEGF SPTB TRIB1 RDH10 PSAT1 ANKRD1 HES7 TM4SF1 MEGF9 ADGRG2 TNNC1 DUSP4 KIF5B MYEOV THBS1 IQGAP1
ITPR1 SEMA3E PRKCA NPNT UCP2 CES3 DNM3 SLC7A5 ADAMTS8 STAMBPL1 MCAM CREB3L2 ALPG MATN2 CAVIN2 SYNE1 CRISPLD1 PARD3 DKK3 ALPP ENO3 EEIG2 CSPG4 GPC1 DUSP13B
RHOBTB3 SELENBP1 AP2M1 FKBP10 ANTXR1 ETV5 S100A10 ARL5B GPX3 MTSS2 SFMBT2 NRCAM GJA3 FOLR1 REEP2 FERMT2 DNM1 MTHFD2 WWTR1 CGN PCID2 GPT2 JUP TMOD3 PHGDH
P3H2 ZBTB44 CDR2L RPS29 AXL UCHL1 CMIP CHST3 PKP4 CYP26B1 SWAP70 CCND1 TLCD4 GAL MMP28 LIMCH1 PPME1 EGF GET1 SLC48A1 HTR1F SPTBN2 EPHX1 LRRC59 TNFRSF10D

Decreased expression (100):
- ALCAM (activated leukocyte cell adhesion molecule)
- LAMC2 (laminin subunit gamma 2)
- CASP4 (caspase 4)
- IER3 (immediate early response 3)
- DCBLD2 (discoidin, CUB and LCCL domain containing 2)
- TPBG (trophoblast glycoprotein)
- PTGES (prostaglandin E synthase)
- IFITM3 (interferon induced transmembrane protein 3)
- SACK1A (scaffolding CK1 anchoring protein A)
- CDH3 (cadherin 3)
- ABCC3 (ATP binding cassette subfamily C member 3)
- CCL2 (C-C motif chemokine ligand 2)
- SLC16A7 (solute carrier family 16 member 7)
- BHLHE40 (basic helix-loop-helix family member e40)
- CXCL1 (C-X-C motif chemokine ligand 1)
- CXCL2 (C-X-C motif chemokine ligand 2)
- CXCL8 (C-X-C motif chemokine ligand 8)
- BIRC3 (baculoviral IAP repeat containing 3)
- TNFAIP3 (TNF alpha induced protein 3)
- TNFAIP2 (TNF alpha induced protein 2)
- TGFBI (transforming growth factor beta induced)
- TNIP1 (TNFAIP3 interacting protein 1)
- TNC (tenascin C)
- ELF3 (E74 like ETS transcription factor 3)
- NAMPT (nicotinamide phosphoribosyltransferase)
- OAS1 (2'-5'-oligoadenylate synthetase 1)
- C3 (complement C3)
- NFKBIA (NFKB inhibitor alpha)
- MGLL (monoglyceride lipase)
- PTK2B (protein tyrosine kinase 2 beta)
- CSF1 (colony stimulating factor 1)
- LAMA3 (laminin subunit alpha 3)
- TAPBP (TAP binding protein)
- SEMA4B (semaphorin 4B)
- GBP2 (guanylate binding protein 2)
- GBP1 (guanylate binding protein 1)
- PHLDB2 (pleckstrin homology like domain family B member 2)
- ATP2B4 (ATPase plasma membrane Ca2+ transporting 4)
- OAS3 (2'-5'-oligoadenylate synthetase 3)
- OASL (2'-5'-oligoadenylate synthetase like)
- PTPRF (protein tyrosine phosphatase receptor type F)
- PTPRJ (protein tyrosine phosphatase receptor type J)
- ISG15 (ISG15 ubiquitin like modifier)
- LTBP2 (latent transforming growth factor beta binding protein 2)
- SLPI (secretory leukocyte peptidase inhibitor)
- PDZK1IP1 (PDZK1 interacting protein 1)
- SAT1 (spermidine/spermine N1-acetyltransferase 1)
- RUNX1 (RUNX family transcription factor 1)
- STAT1 (signal transducer and activator of transcription 1)
- CD74 (CD74 molecule)
- ITGA1 (integrin subunit alpha 1)
- IFI44 (interferon induced protein 44)
- MT2A (metallothionein 2A)
- PLSCR1 (phospholipid scramblase 1)
- TMEM132A (transmembrane protein 132A)
- ZNFX1 (zinc finger NFX1-type containing 1)
- DOC2A (double C2 domain alpha)
- MGST1 (microsomal glutathione S-transferase 1)
- IFIH1 (interferon induced with helicase C domain 1)
- TRIM25 (tripartite motif containing 25)
- C1RL (complement C1r subcomponent like)
- LCN2 (lipocalin 2)
- ADAM8 (ADAM metallopeptidase domain 8)
- ITGA2 (integrin subunit alpha 2)
- PSMB9 (proteasome 20S subunit beta 9)
- BCL3 (BCL3 transcription coactivator)
- TSPAN15 (tetraspanin 15)
- SLC25A37 (solute carrier family 25 member 37)
- CTSB (cathepsin B)
- ZC3H12A (zinc finger CCCH-type containing 12A)
- SAMD9 (sterile alpha motif domain containing 9)
- PFKL (phosphofructokinase, liver type)
- ABL1 (ABL proto-oncogene 1, non-receptor tyrosine kinase)
- MMD (monocyte to macrophage differentiation associated)
- HLA-C (major histocompatibility complex, class I, C)
- DHRS3 (dehydrogenase/reductase 3)
- SDC4 (syndecan 4)
- VEGFA (vascular endothelial growth factor A)
- CYBRD1 (cytochrome b reductase 1)
- OSMR (oncostatin M receptor)
- MLF2 (myeloid leukemia factor 2)
- FN1 (fibronectin 1)
- C1S (complement C1s)
- IFI6 (interferon alpha inducible protein 6)
- PARP14 (poly(ADP-ribose) polymerase family member 14)
- GPRC5B (G protein-coupled receptor class C group 5 member B)
- HELZ2 (helicase with zinc finger 2)
- HHIPL2 (HHIP like 2)
- NNMT (nicotinamide N-methyltransferase)
- TGM2 (transglutaminase 2)
- LGALS3BP (galectin 3 binding protein)
- ANXA8 (annexin A8)
- IL32 (interleukin 32)
- CDCP1 (CUB domain containing protein 1)
- NLRP12 (NLR family pyrin domain containing 12)
- ICAM1 (intercellular adhesion molecule 1)
- PARP10 (poly(ADP-ribose) polymerase family member 10)
- TMEM178B (transmembrane protein 178B)
- FUCA1 (alpha-L-fucosidase 1)
- MX1 (MX dynamin like GTPase 1)
